Set: CPC006 SKMEL28 6H-su11652-10.0
Species: Homo sapiens
Database: Enrichr library LINCS L1000 Chem Pert
Set type: genes differentially expressed after treatment with a drug or compound
Resource: https://clue.io/

Up-regulated or higher (142):
- BTF3P11 (basic transcription factor 3 pseudogene 11)
- CBFA2T2 (CBFA2/RUNX1 partner transcriptional co-repressor 2)
- DMWD (DM1 locus, WD repeat containing)
- DDB2 (damage specific DNA binding protein 2)
- PPP1R14B (protein phosphatase 1 regulatory inhibitor subunit 14B)
- AMDHD2 (amidohydrolase domain containing 2)
- OXA1L (OXA1L mitochondrial inner membrane insertase)
- ADAMTS7 (ADAM metallopeptidase with thrombospondin type 1 motif 7)
- CCND1 (cyclin D1)
- KLHL26 (kelch like family member 26)
- PLXNA1 (plexin A1)
- CLIP1 (CAP-Gly domain containing linker protein 1)
- ARHGAP19 (Rho GTPase activating protein 19)
- HAVCR1 (hepatitis A virus cellular receptor 1)
- IGFALS (insulin like growth factor binding protein acid labile subunit)
- PRNP (prion protein (Kanno blood group))
- TAF6 (TATA-box binding protein associated factor 6)
- IL17RC (interleukin 17 receptor C)
- RIMS2 (regulating synaptic membrane exocytosis 2)
- MEAK7 (MTOR associated protein MEAK7)
- ZKSCAN5 (zinc finger with KRAB and SCAN domains 5)
- ATXN10 (ataxin 10)
- ZXDB (zinc finger X-linked duplicated B)
- WFDC8 (WAP four-disulfide core domain 8)
- SLC30A10 (solute carrier family 30 member 10)
- PRKCI (protein kinase C iota)
- PWP1 (PWP1 homolog, endonuclein)
- CCND2 (cyclin D2)
- NOTCH1 (notch receptor 1)
- ENPP1 (ectonucleotide pyrophosphatase/phosphodiesterase 1)
- RAD50 (RAD50 double strand break repair protein)
- TADA3 (transcriptional adaptor 3)
- PID1 (phosphotyrosine interaction domain containing 1)
- PBX1 (PBX homeobox 1)
- PRPF18 (pre-mRNA processing factor 18)
- PTMA (prothymosin alpha)
- SLC22A1 (solute carrier family 22 member 1)
- MAP2K2 (mitogen-activated protein kinase kinase 2)
- OGDH (oxoglutarate dehydrogenase)
- LAMC3 (laminin subunit gamma 3)
- NRP2 (neuropilin 2)
- ATP5F1D (ATP synthase F1 subunit delta)
- PLP1 (proteolipid protein 1)
- HLA-DRA (major histocompatibility complex, class II, DR alpha)
- NRG1 (neuregulin 1)
- SRC (SRC proto-oncogene, non-receptor tyrosine kinase)
- EDEM1 (ER degradation enhancing alpha-mannosidase like protein 1)
- HUS1 (HUS1 checkpoint clamp component)
- OGT (O-linked N-acetylglucosamine (GlcNAc) transferase)
- NBR1 (NBR1 autophagy cargo receptor)
- NOX4 (NADPH oxidase 4)
- KCNN4 (potassium calcium-activated channel subfamily N member 4)
- KIAA0894
- ABCA5 (ATP binding cassette subfamily A member 5)
- SLC29A1 (solute carrier family 29 member 1 (Augustine blood group))
- DTNA (dystrobrevin alpha)
- DUSP5 (dual specificity phosphatase 5)
- PKLR (pyruvate kinase L/R)
- PMEPA1 (prostate transmembrane protein, androgen induced 1)
- CERS4 (ceramide synthase 4)
- FOXC2 (forkhead box C2)
- IGHM (immunoglobulin heavy constant mu)
- RFX1 (regulatory factor X1)
- RNASEH2A (ribonuclease H2 subunit A)
- APBA1 (amyloid beta precursor protein binding family A member 1)
- PLXDC1 (plexin domain containing 1)
- NPAS2 (neuronal PAS domain protein 2)
- RFPL2 (ret finger protein like 2)
- CFAP68 (cilia and flagella associated protein 68)
- IL27RA (interleukin 27 receptor subunit alpha)
- MT1G (metallothionein 1G)
- AGO2 (argonaute RISC catalytic component 2)
- ARHGAP33 (Rho GTPase activating protein 33)
- RGS5 (regulator of G protein signaling 5)
- ARSD (arylsulfatase D)
- TNFAIP8 (TNF alpha induced protein 8)
- TAX1BP1 (Tax1 binding protein 1)
- TCP10L3 (t-complex 10 like 3 (pseudogene))
- SLC38A7 (solute carrier family 38 member 7)
- ZKSCAN4 (zinc finger with KRAB and SCAN domains 4)
- APMAP (adipocyte plasma membrane associated protein)
- TRIM13 (tripartite motif containing 13)
- P2RY2 (purinergic receptor P2Y2)
- WNT7A (Wnt family member 7A)
- YRDC (yrdC N6-threonylcarbamoyltransferase domain containing)
- NTRK2 (neurotrophic receptor tyrosine kinase 2)
- COA1 (cytochrome c oxidase assembly factor 1)
- TBC1D1 (TBC1 domain family member 1)
- LHCGR (luteinizing hormone/choriogonadotropin receptor)
- HUNK (hormonally up-regulated Neu-associated kinase)
- SQLE (squalene epoxidase)
- NCR3 (natural cytotoxicity triggering receptor 3)
- MRM1 (mitochondrial rRNA methyltransferase 1)
- DTX2 (deltex E3 ubiquitin ligase 2)
- ERC2 (ELKS/RAB6-interacting/CAST family member 2)
- ADSL (adenylosuccinate lyase)
- MPP3 (MAGUK p55 scaffold protein 3)
- NQO2 (N-ribosyldihydronicotinamide:quinone dehydrogenase 2)
- CYP51A1 (cytochrome P450 family 51 subfamily A member 1)
- PLSCR2 (phospholipid scramblase 2)
- EDA2R (ectodysplasin A2 receptor)
- MYCBP2 (MYC binding protein 2)
- NR2E3 (nuclear receptor subfamily 2 group E member 3)
- ZWILCH (zwilch kinetochore protein)
- DCAF11 (DDB1 and CUL4 associated factor 11)
- NPM3 (nucleophosmin/nucleoplasmin 3)
- IDH3A (isocitrate dehydrogenase (NAD(+)) 3 catalytic subunit alpha)
- HMGA2 (high mobility group AT-hook 2)
- CNMD (chondromodulin)
- NPM1 (nucleophosmin 1)
- SSTR3 (somatostatin receptor 3)
- PRR14 (proline rich 14)
- ZWINT (ZW10 interacting kinetochore protein)
- ITIH4 (inter-alpha-trypsin inhibitor heavy chain 4)
- DSG2 (desmoglein 2)
- CTRB2 (chymotrypsinogen B2)
- TANC2 (tetratricopeptide repeat, ankyrin repeat and coiled-coil containing 2)
- TALDO1 (transaldolase 1)
- WDR7 (WD repeat domain 7)
- ARIH1 (ariadne RBR E3 ubiquitin protein ligase 1)
- PPP2R5D (protein phosphatase 2 regulatory subunit B'delta)
- RPL18 (ribosomal protein L18)
- ITGA4 (integrin subunit alpha 4)
- SYNRG (synergin gamma)
- OGFRL1 (opioid growth factor receptor like 1)
- CDK16 (cyclin dependent kinase 16)
- SLC3A2 (solute carrier family 3 member 2)
- HACL2 (2-hydroxyacyl-CoA lyase 2)
- IVD (isovaleryl-CoA dehydrogenase)
- EN1 (engrailed homeobox 1)
- WSB2 (WD repeat and SOCS box containing 2)
- CDC14B (cell division cycle 14B)
- XK (X-linked Kx blood group antigen, Kell and VPS13A binding protein)
- CBLL1 (Cbl proto-oncogene like 1)
- INPP4A (inositol polyphosphate-4-phosphatase type I A)
- ARMC1 (armadillo repeat containing 1)
- COLQ (collagen like tail subunit of asymmetric acetylcholinesterase)
- AP1S1 (adaptor related protein complex 1 subunit sigma 1)
- ACOT9 (acyl-CoA thioesterase 9)
- IFNW1 (interferon omega 1)
- MFNG (MFNG O-fucosylpeptide 3-beta-N-acetylglucosaminyltransferase)
- DLGAP4 (DLG associated protein 4)

Down-regulated or lower (76):
CA7, BECN1, FOXG1, FOXO4, TFDP1, CRYGC, ITGB3BP, CCDC40, ADH5, ASB4, AICDA, CD8B, AKR7A2, ACSBG1, DHRS2, CALM1, BABAM2, CCN2, EPHA3, ASAP3, HESX1, ARF1, AKT3, ARFRP1, ADCY2,
HDAC6, ADAM23, CPNE6, HLA-DPA1, MISP, GNPDA1, SH3BP5, ACAA1, LYRM1, ABCD1, AMIGO2, STAT5B, DENND3, KDSR, EMP1, ESS2, RAB27A, CCDC33, BTC, PGM1, BCAT2, OXCT1, CD33, TWF2, RNMT,
SLITRK2, CLPP, DAB1, APBB2, CSH1, HSD17B11, ABCC3, GGA1, AGL, BAG3, NGRN, IFNA2, CD69, HCN2, ABHD2, GABRR2, NTRK2, BCL7A, SLC25A13, ATXN7L1, CACNB1, BNIP3L, CA4, PSMA7, DCP1A,
ARHGAP25
